Gene list: CPC014 A375 6H-ei-286-10.0
Species: Homo sapiens
Database: Enrichr library LINCS L1000 Chem Pert
Set type: genes differentially expressed after treatment with a drug or compound
Resource: https://clue.io/

Up-regulated or higher (43):
ADRA1A AFF1 AHCYL2 ANXA2P2 APMAP APOBEC3G ATAD2 BAHCC1 BTF3P11 CDC14B DNPH1 DPM3 ERG28 IGFBP1 IL16 JUN LIMK2 MAMLD1 MYDGF NPM1 NPY4R NRG1 POLR1HASP RAD50 TAX1BP1
TM9SF1 ZNF783 ZNF79 ZNF839 ZNF84 ZNF93 ZNHIT1 ZNHIT2 ZNHIT6 ZNRF4 ZP2 ZPBP ZRSR2 ZSCAN12 ZSCAN16 ZYX ZZEF1 ZZZ3

Down-regulated or lower (43):
CLU CARMIL1 AKR1C1 CHST3 ALX3 ABCA6 STMN1 CXCR4 LINC00574 CDKN2D COMMD8 EHMT1 EIF2B3 CEP68 DENR CCL5 ZXDB TIMM9 AQP7 ZWINT BTD BGN BHLHE40 ADAM23 LINC01565
MIA2 CDC40 HSPA1A POU4F2 EIF1AX DNAI2 TCEA2 ABCA5 UBE2L6 FAM149B1 ASS1 NALF2 MELK BAMBI ARHGEF2 EHD1 CDC42EP4 AKT1
